# Pasireotide (acetate)_Hs 766T

Organism: Homo sapiens
Source: Harmonizome dataset Tahoe Therapeutics Tahoe 100M Perturbation Atlas
Set type: drug perturbation
Association: gene-drug perturbation associations by differential expression of gene following drug perturbation
Measurement: gene expression by RNA-seq

Pasireotide (acetate) perturbation in Hs 766T cell line (Tahoe Therapeutics)

Increased expression (100):
- RPS6 (ribosomal protein S6)
- CLU (clusterin)
- MYH9 (myosin heavy chain 9)
- AHNAK (AHNAK nucleoprotein)
- MSN (moesin)
- MT2A (metallothionein 2A)
- FLNB (filamin B)
- ITGA2 (integrin subunit alpha 2)
- NDRG1 (N-myc downstream regulated 1)
- TPM3 (tropomyosin 3)
- YBX1 (Y-box binding protein 1)
- APLP2 (amyloid beta precursor like protein 2)
- MKI67 (marker of proliferation Ki-67)
- SLK (STE20 like kinase)
- RPS2 (ribosomal protein S2)
- RPS12 (ribosomal protein S12)
- DSCAM (DS cell adhesion molecule)
- TMSB10 (thymosin beta 10)
- HSP90AB1 (heat shock protein 90 alpha family class B member 1)
- BHLHE40 (basic helix-loop-helix family member e40)
- BCL2L1 (BCL2 like 1)
- HSPA8 (heat shock protein family A (Hsp70) member 8)
- LAMC2 (laminin subunit gamma 2)
- PPP1R15A (protein phosphatase 1 regulatory subunit 15A)
- TXNIP (thioredoxin interacting protein)
- SMAD3 (SMAD family member 3)
- PLEC (plectin)
- EEF1A1 (eukaryotic translation elongation factor 1 alpha 1)
- GOLGA4 (golgin A4)
- LMO7 (LIM domain 7)
- ASPH (aspartate beta-hydroxylase)
- VCL (vinculin)
- KTN1 (kinectin 1)
- MYOF (myoferlin)
- CENPF (centromere protein F)
- CAPRIN2 (caprin family member 2)
- DST (dystonin)
- MACF1 (microtubule actin crosslinking factor 1)
- RPL8 (ribosomal protein L8)
- RPS8 (ribosomal protein S8)
- TGM2 (transglutaminase 2)
- RPS19 (ribosomal protein S19)
- EZR (ezrin)
- IFIT3 (interferon induced protein with tetratricopeptide repeats 3)
- OGA (O-GlcNAcase)
- ITGA6 (integrin subunit alpha 6)
- NPM1 (nucleophosmin 1)
- ARRDC3 (arrestin domain containing 3)
- HNRNPA2B1 (heterogeneous nuclear ribonucleoprotein A2/B1)
- RPL3 (ribosomal protein L3)
- EHBP1L1 (EH domain binding protein 1 like 1)
- ERC2 (ELKS/RAB6-interacting/CAST family member 2)
- PLAT (plasminogen activator, tissue type)
- MAP4K4 (mitogen-activated protein kinase kinase kinase kinase 4)
- MBNL1 (muscleblind like splicing regulator 1)
- TPX2 (TPX2 microtubule nucleation factor)
- EIF3A (eukaryotic translation initiation factor 3 subunit A)
- BNIP3L (BCL2 interacting protein 3 like)
- CDKN2A (cyclin dependent kinase inhibitor 2A)
- BCAR3 (BCAR3 adaptor protein, NSP family member)
- SFTPA2 (surfactant protein A2)
- TMF1 (TATA element modulatory factor 1)
- PRRC2C (proline rich coiled-coil 2C)
- MEF2A (myocyte enhancer factor 2A)
- S100A9 (S100 calcium binding protein A9)
- RPL21 (ribosomal protein L21)
- ATP2B4 (ATPase plasma membrane Ca2+ transporting 4)
- ITGB1 (integrin subunit beta 1)
- RPL32 (ribosomal protein L32)
- HIVEP2 (HIVEP zinc finger 2)
- RPS3 (ribosomal protein S3)
- AHNAK2 (AHNAK nucleoprotein 2)
- NAB1 (NGFI-A binding protein 1)
- CEP250 (centrosomal protein 250)
- RPL19 (ribosomal protein L19)
- SEPTIN9 (septin 9)
- RPL12 (ribosomal protein L12)
- RBM39 (RNA binding motif protein 39)
- SPTAN1 (spectrin alpha, non-erythrocytic 1)
- EEF1G (eukaryotic translation elongation factor 1 gamma)
- RPL37 (ribosomal protein L37)
- TAC4 (tachykinin precursor 4)
- YWHAE (tyrosine 3-monooxygenase/tryptophan 5-monooxygenase activation protein epsilon)
- ITPRID2 (ITPR interacting domain containing 2)
- PRELID2 (PRELI domain containing 2)
- RPL11 (ribosomal protein L11)
- NRIP1 (nuclear receptor interacting protein 1)
- MCL1 (MCL1 apoptosis regulator, BCL2 family member)
- APP (amyloid beta precursor protein)
- MEGF6 (multiple EGF like domains 6)
- CUL4B (cullin 4B)
- ARHGAP21 (Rho GTPase activating protein 21)
- YBX3 (Y-box binding protein 3)
- HNRNPH1 (heterogeneous nuclear ribonucleoprotein H1)
- ACTN4 (actinin alpha 4)
- VEGFA (vascular endothelial growth factor A)
- LUZP1 (leucine zipper protein 1)
- DLGAP4 (DLG associated protein 4)
- AKAP12 (A-kinase anchoring protein 12)
- DHRS3 (dehydrogenase/reductase 3)

Decreased expression (100):
- CD55 (CD55 molecule (Cromer blood group))
- TIMP3 (TIMP metallopeptidase inhibitor 3)
- IL1RAPL1 (interleukin 1 receptor accessory protein like 1)
- IGF2 (insulin like growth factor 2)
- PTMA (prothymosin alpha)
- DPYD (dihydropyrimidine dehydrogenase)
- SCD (stearoyl-CoA desaturase)
- ABI3BP (ABI family member 3 binding protein)
- KCNMA1 (potassium calcium-activated channel subfamily M alpha 1)
- SULF1 (sulfatase 1)
- ZMYND8 (zinc finger MYND-type containing 8)
- HSPG2 (heparan sulfate proteoglycan 2)
- CAV1 (caveolin 1)
- MTSS1 (MTSS I-BAR domain containing 1)
- CDK6 (cyclin dependent kinase 6)
- HLA-B (major histocompatibility complex, class I, B)
- DDX60L (DExD/H-box 60 like)
- VDAC1 (voltage dependent anion channel 1)
- EXT1 (exostosin glycosyltransferase 1)
- RABGAP1L (RAB GTPase activating protein 1 like)
- RPL35A (ribosomal protein L35a)
- SP100 (SP100 nuclear body protein)
- HMGA2 (high mobility group AT-hook 2)
- PSD3 (pleckstrin and Sec7 domain containing 3)
- ATP1B1 (ATPase Na+/K+ transporting subunit beta 1)
- PDE4D (phosphodiesterase 4D)
- ARPC5 (actin related protein 2/3 complex subunit 5)
- TNS3 (tensin 3)
- ABLIM1 (actin binding LIM protein 1)
- THBD (thrombomodulin)
- FUT8 (fucosyltransferase 8)
- AOPEP (aminopeptidase O (putative))
- TPT1 (tumor protein, translationally-controlled 1)
- EIF4G3 (eukaryotic translation initiation factor 4 gamma 3)
- HLA-E (major histocompatibility complex, class I, E)
- C4BPB (complement component 4 binding protein beta)
- ZRANB2 (zinc finger RANBP2-type containing 2)
- ALCAM (activated leukocyte cell adhesion molecule)
- MAML2 (mastermind like transcriptional coactivator 2)
- S100A11 (S100 calcium binding protein A11)
- NPAS2 (neuronal PAS domain protein 2)
- RAD51B (RAD51 paralog B)
- PALLD (palladin, cytoskeletal associated protein)
- CAPZA1 (capping actin protein of muscle Z-line subunit alpha 1)
- MBNL2 (muscleblind like splicing regulator 2)
- IFI16 (interferon gamma inducible protein 16)
- TSC22D1 (TSC22 domain family member 1)
- ARF1 (ARF GTPase 1)
- FRMD4B (FERM domain containing 4B)
- RPL39 (ribosomal protein L39)
- RPS25 (ribosomal protein S25)
- MX2 (MX dynamin like GTPase 2)
- RPS24 (ribosomal protein S24)
- AGMO (alkylglycerol monooxygenase)
- CDH11 (cadherin 11)
- KIAA1671 (KIAA1671)
- FOXP1 (forkhead box P1)
- ERO1A (endoplasmic reticulum oxidoreductase 1 alpha)
- IARS1 (isoleucyl-tRNA synthetase 1)
- TFPI2 (tissue factor pathway inhibitor 2)
- RPL27A (ribosomal protein L27a)
- SERPINB5 (serpin family B member 5)
- PARP14 (poly(ADP-ribose) polymerase family member 14)
- FOXO1 (forkhead box O1)
- ITGB8 (integrin subunit beta 8)
- ZFAND3 (zinc finger AN1-type containing 3)
- TMSB4X (thymosin beta 4 X-linked)
- ATP5F1B (ATP synthase F1 subunit beta)
- KCTD12 (potassium channel tetramerization domain containing 12)
- IFITM1 (interferon induced transmembrane protein 1)
- SEMA5A (semaphorin 5A)
- GNB1 (G protein subunit beta 1)
- PERP (p53 apoptosis effector related to PMP22)
- CD44 (CD44 molecule (IN blood group))
- TRIM56 (tripartite motif containing 56)
- RPLP0 (ribosomal protein lateral stalk subunit P0)
- UBE2V1 (ubiquitin conjugating enzyme E2 V1)
- RASAL2 (RAS protein activator like 2)
- ITFG1 (integrin alpha FG-GAP repeat containing 1)
- GNAQ (G protein subunit alpha q)
- NFATC2 (nuclear factor of activated T cells 2)
- HELZ2 (helicase with zinc finger 2)
- NFIA (nuclear factor I A)
- ITGBL1 (integrin subunit beta like 1)
- PTPRG (protein tyrosine phosphatase receptor type G)
- SAMHD1 (SAM and HD domain containing deoxynucleoside triphosphate triphosphohydrolase 1)
- SESTD1 (SEC14 and spectrin domain containing 1)
- LITAF (lipopolysaccharide induced TNF factor)
- FSCN1 (fascin actin-bundling protein 1)
- DKK1 (dickkopf Wnt signaling pathway inhibitor 1)
- ZC3HAV1 (zinc finger CCCH-type containing, antiviral 1)
- HM13 (histocompatibility minor 13)
- NF1 (neurofibromin 1)
- EPSTI1 (epithelial stromal interaction 1)
- SMYD3 (SET and MYND domain containing 3)
- GNPDA1 (glucosamine-6-phosphate deaminase 1)
- ABCA1 (ATP binding cassette subfamily A member 1)
- MUC5AC (mucin 5AC, oligomeric mucus/gel-forming)
- SRGAP1 (SLIT-ROBO Rho GTPase activating protein 1)
- EXOC4 (exocyst complex component 4)
